Organism: Homo sapiens
Source: CM4AI KOLF21J CRISPRi Gene Perturbation Atlas, Harmonizome

Up-regulated genes (263):
ABCA10, ABLIM3, ACHE, ADAM11, ADAM29, AGO2, AKR1B15, ALDH7A1, ALG8, AMER3, AMIGO1, AMN, ANKRD13A, ANKRD44, ANKRD61, APBA3, APOC1, ARL5C, ATF2, B3GNT9, BBS9, BHLHA15, C10orf67, C16orf54, C2CD4A,
C2orf80, C5orf46, C6orf163, C8orf90, CA8, CCBE1, CD200R1, CD2AP, CD6, CD8B, CDC14A, CDC37L1, CDH10, CEBPZOS, CES3, CFAP70, CFAP99, CFHR4, CFI, CHRAC1, CIMAP1D, CLCN5, CLNK, COL11A2, COL15A1,
CPB2, CPO, CSRNP2, CTSW, CYFIP2, CYP3A4, CYP7B1, DAP, DCDC2B, DHRS2, DMP1, DNAJB1, DNAJC21, DNASE1L2, DNPEP, DPPA3, DTX2, EBF1, ECEL1, EFNA3, ELAVL3, EMILIN3, ENPP1, ERFE, EXD1,
F5, FAM90A1, FANCF, FCN3, FCSK, FETUB, FGF20, FMO1, FNDC11, FSCN3, GABRB3, GBP3, GHRHR, GLUD2, GNG8, GNPDA2, GPD1, GPHRA, GPNMB, GPR157, GPR34, GSC2, H1-0, H2BW1, H3-7,
H4C12, HAL, HEMK1, HEY1, HGD, HGF, HIGD1B, HMGCLL1, HTR7, HYKK, IFIH1, IGFBP3, IGSF10, IL18R1, IL1A, IL21R, INHBA, INSL6, IRAG2, IRF8, IRF9, ISLR2, ITGAD, ITIH6, KCNA3,
KCNJ15, KCNJ2, KCNK7, KCTD18, KLF4, KLKB1, KMO, LBP, LIMS4, LOC124902694, LOXL4, LSMEM1, LTF, MID2, MISP3, MMP20, MOGAT3, MPZL2, MROH6, MSH4, MUC19, MYBPC1, MYL5, MYOM2, MYT1L,
NAGS, NDRG1, NELFA, NLN, NLRP10, NOP9, NPIPA2, NPIPB6, NPR3, NRGN, NRIP2, NRN1L, NT5E, NUDT18, NUP98, NUPR1, OR2A12, OR2A42, OR2AG1, OR2AG2, OR2H2, OR56B1, OTP, OVCH1, OVCH2,
PABPC1L2B, PADI6, PAK2, PANX2, PCDHA6, PCDHGA12, PEAK3, PGBD4, PIGW, PLA2G2C, PLAC1, PLD2, PLEKHD1, PLSCR2, PPAT, PRRT1B, PRSS38, PTPRR, PVALEF, RACGAP1, RAD54B, RAMACL, RCOR1, REN, RFX8,
RGPD5, S1PR5, SBK3, SCN2B, SEMG1, SERINC3, SERPINA11, SFTPD, SHBG, SHCBP1L, SHROOM1, SIK2, SLA2, SLC10A6, SLC11A1, SLC12A1, SLC15A5, SLC16A6, SLC25A35, SLC26A3, SLC27A6, SLC46A1, SLC5A8, SMIM47, SNX32,
SOX21, SPATS1, SPHKAP, SPMIP9, SPPL3, STAT4, TAT, TBC1D28, TBP, TCEAL1, TCF3, TFAP2E, TMEM132B, TMEM176A, TMEM176B, TMEM52B, TNIP2, TRIM58, TRIM74, TRMT1, TRPC5OS, TTBK1, TTLL13, TTLL2, TYK2,
VHL, VSIG2, VXN, XCL1, XK, YEATS2, ZFAND3, ZKSCAN7, ZNF221, ZNF25, ZNF318, ZNF471, ZNF502

Silenced gene: QRICH1
